Gene list: CRCGN008_HEPG2_24H:M03
Species: Homo sapiens
Database: Harmonizome dataset Carcinogenome Chemical Perturbation Carcinogenicity Signatures
Description: 2,4-diaminotoluene 9.8 um perturbation at 24 h in HEPG2 (Carcinogenome)
Set type: small molecule perturbation
Association: gene-small molecule perturbation associations by differential expression of gene following small molecule perturbation
Measurement: gene expression by L1000 assay

Increased expression (58):
TIAM1 LAGE3 CEP57 P4HTM E2F2 MAMLD1 ABCC5 ARL4C ZFP36 ADAM10 CDPF1 CYCS NOSIP RRS1 TBPL1 APBB2 RXYLT1 PLSCR1 SOCS2 MAP3K4 CHN1 SUPV3L1 CRYZ MED17 HLA-DRA
ADAT1 BAMBI TRIM13 DNASE2 WDTC1 DROSHA SPRR3 RAB6A PPIP5K2 SLC25A32 KLF2 GDI1 NFATC4 ANKRD49 KCNK2 POLR2K ARHGEF17 DCUN1D1 ATP6V1C1 NMU EMP2 ARFGEF1 XPOT AXIN1 CYP2C8
BCAT1 ANXA2 NAPG PTPN14 LOC122526780 TIMP2 KRT13 SOD1

Decreased expression (55):
HMG20B OXA1L ALDH1A1 CDC20 ITGAE ZNF586 STK25 MRPS2 ISOC1 IARS2 DHRS7 UGDH PCNA LDHD CHMP4B TLCD3A TIMM9 COG2 RFC2 GNAS MAPK13 TLE1 HLA-DMA PSMD10 RRP12
ZW10 LSM5 DDX3Y CHIC2 P2RX5 CILP CCP110 NEDD8 HYI RPP25 GNG11 PLXDC2 STAG3 PZP PAIP2B LDB3 SLC44A1 ACSL3 SLURP1 KCNK7 TMEM80 ALKBH1 MPV17L-BMERB1 NRIP1 PLN
YJU2B CDC42EP2 CCND2 TFEB SNRPN
